# genistein-5232

Organism: Homo sapiens
Source: Harmonizome dataset CMAP Signatures of Differentially Expressed Genes for Small Molecules
Set type: small molecule perturbation
Association: gene-small molecule associations by differential expression of gene following small molecule perturbation
Measurement: gene expression by microarray

Increased expression (100):
- IGHM (immunoglobulin heavy constant mu)
- SLC38A7 (solute carrier family 38 member 7)
- GPR3 (G protein-coupled receptor 3)
- TUBA3C (tubulin alpha 3c)
- TRAF4 (TNF receptor associated factor 4)
- NAG18
- PBX2 (PBX homeobox 2)
- BMP1 (bone morphogenetic protein 1)
- PLK3 (polo like kinase 3)
- VIM (vimentin)
- GOLGA8A (golgin A8 family member A)
- GGA3 (golgi associated, gamma adaptin ear containing, ARF binding protein 3)
- SOX4 (SRY-box transcription factor 4)
- KIF1C (kinesin family member 1C)
- IDS (iduronate 2-sulfatase)
- NOS1AP (nitric oxide synthase 1 adaptor protein)
- FLJ22184
- DDX6 (DEAD-box helicase 6)
- PLAC4 (placenta associated 4)
- PDIA4 (protein disulfide isomerase family A member 4)
- DAZAP1 (DAZ associated protein 1)
- LAMP1 (lysosome associated membrane protein 1)
- RASSF8 (Ras association domain family member 8)
- CDK10 (cyclin dependent kinase 10)
- PRB3 (proline rich protein BstNI subfamily 3)
- EPPK1 (epiplakin 1)
- LSM14B (LSM family member 14B)
- ZC3H7B (zinc finger CCCH-type containing 7B)
- MTHFR (methylenetetrahydrofolate reductase)
- AP2B1 (adaptor related protein complex 2 subunit beta 1)
- INSR (insulin receptor)
- UNC119 (unc-119 lipid binding chaperone)
- SH3BP2 (SH3 domain binding protein 2)
- BAX (BCL2 associated X, apoptosis regulator)
- FKBP10 (FKBP prolyl isomerase 10)
- MAPK8IP3 (mitogen-activated protein kinase 8 interacting protein 3)
- SMG7 (SMG7 nonsense mediated mRNA decay factor)
- LINC00597 (long independently transcribed non-coding RNA 597)
- RPS6KA6 (ribosomal protein S6 kinase A6)
- HAMP (hepcidin antimicrobial peptide)
- TAF9B (TATA-box binding protein associated factor 9b)
- KHSRP (KH-type splicing regulatory protein)
- RGS10 (regulator of G protein signaling 10)
- SLC1A4 (solute carrier family 1 member 4)
- ASPH (aspartate beta-hydroxylase)
- SFI1 (SFI1 centrin binding protein)
- TAF15 (TATA-box binding protein associated factor 15)
- SFXN1 (sideroflexin 1)
- CFAP69 (cilia and flagella associated protein 69)
- SLC35E2A (solute carrier family 35 member E2A (pseudogene))
- DVL3 (dishevelled segment polarity protein 3)
- AP1S1 (adaptor related protein complex 1 subunit sigma 1)
- CD3D (CD3 delta subunit of T-cell receptor complex)
- ZNF862 (zinc finger protein 862)
- RUNX1 (RUNX family transcription factor 1)
- CFAP410 (cilia and flagella associated protein 410)
- NPM3 (nucleophosmin/nucleoplasmin 3)
- SRRM2 (serine/arginine repetitive matrix 2)
- SEMA3B (semaphorin 3B)
- FHOD1 (formin homology 2 domain containing 1)
- FLJ11710
- GADD45G (growth arrest and DNA damage inducible gamma)
- PCDHA5 (protocadherin alpha 5)
- GABRR2 (gamma-aminobutyric acid type A receptor subunit rho2)
- SIDT2 (SID1 transmembrane family member 2)
- IRF8 (interferon regulatory factor 8)
- HMGN5 (high mobility group nucleosome binding domain 5)
- PPP3R1 (protein phosphatase 3 regulatory subunit B, alpha)
- TNPO2 (transportin 2)
- CACNA1I (calcium voltage-gated channel subunit alpha1 I)
- RAD54L2 (RAD54 like 2)
- RHBG (Rh family B glycoprotein)
- SPAG8 (sperm associated antigen 8)
- NPHP4 (nephrocystin 4)
- CLCN7 (Cl-/H+ antiporter 7)
- EGR3 (early growth response 3)
- ITPK1 (inositol-tetrakisphosphate 1-kinase)
- PELP1 (proline, glutamate and leucine rich protein 1)
- HAPLN1 (hyaluronan and proteoglycan link protein 1)
- APP (amyloid beta precursor protein)
- PACS1 (phosphofurin acidic cluster sorting protein 1)
- KRT15 (keratin 15)
- SOD2 (superoxide dismutase 2)
- MFHAS1 (multifunctional ROCO family signaling regulator 1)
- KAT6A (lysine acetyltransferase 6A)
- LRFN3 (leucine rich repeat and fibronectin type III domain containing 3)
- LPP (LIM domain containing preferred translocation partner in lipoma)
- LIMK1 (LIM domain kinase 1)
- FAM174B (family with sequence similarity 174 member B)
- GATAD2A (GATA zinc finger domain containing 2A)
- MS4A1 (membrane spanning 4-domains A1)
- SAYSD1 (SAYSVFN motif domain containing 1)
- ARTN (artemin)
- H4C3 (H4 clustered histone 3)
- DMTN (dematin actin binding protein)
- CSTF2T (cleavage stimulation factor subunit 2 tau variant)
- JAK3 (Janus kinase 3)
- CAPN5 (calpain 5)
- ZNF609 (zinc finger protein 609)
- TRIO (trio Rho guanine nucleotide exchange factor)

Decreased expression (100):
- TRMT2B (tRNA methyltransferase 2B)
- PARD6A (par-6 family cell polarity regulator alpha)
- WHR1 (winged helix repair factor 1)
- GATC (glutamyl-tRNA amidotransferase subunit C)
- SLC25A40 (solute carrier family 25 member 40)
- LOC730101 (uncharacterized LOC730101)
- ERCC4 (ERCC excision repair 4, endonuclease catalytic subunit)
- UQCC1 (ubiquinol-cytochrome c reductase complex assembly factor 1)
- LIG4 (DNA ligase 4)
- GDE1 (glycerophosphodiester phosphodiesterase 1)
- BMP4 (bone morphogenetic protein 4)
- GINS4 (GINS complex subunit 4)
- ZNF652 (zinc finger protein 652)
- CCDC88C (coiled-coil and HOOK domain protein 88C)
- BSG (basigin (Ok blood group))
- RNF126P1 (ring finger protein 126 pseudogene 1)
- B3GNT2 (UDP-GlcNAc:betaGal beta-1,3-N-acetylglucosaminyltransferase 2)
- FNTB (farnesyltransferase, CAAX box, subunit beta)
- GNA13 (G protein subunit alpha 13)
- ZNF665 (zinc finger protein 665)
- EPB41L5 (erythrocyte membrane protein band 4.1 like 5)
- STRN (striatin)
- C1orf56 (chromosome 1 open reading frame 56)
- ENTPD7 (ectonucleoside triphosphate diphosphohydrolase 7)
- ZNF557 (zinc finger protein 557)
- SLC27A6 (solute carrier family 27 member 6)
- BEX4 (brain expressed X-linked 4)
- RNF146 (ring finger protein 146)
- EXOC5 (exocyst complex component 5)
- NMD3 (NMD3 ribosome export adaptor)
- RNF19A (ring finger protein 19A, RBR E3 ubiquitin protein ligase)
- PHC1 (polyhomeotic homolog 1)
- ADAM15 (ADAM metallopeptidase domain 15)
- KLHL27 (kelch like family member 27)
- OSMR (oncostatin M receptor)
- PRKAG1 (protein kinase AMP-activated non-catalytic subunit gamma 1)
- F2R (coagulation factor II thrombin receptor)
- ABHD17B (abhydrolase domain containing 17B, depalmitoylase)
- IDI2-AS1 (IDI2 antisense RNA 1)
- MOCS3 (molybdenum cofactor synthesis 3)
- SCAI (suppressor of cancer cell invasion)
- RIPK1 (receptor interacting serine/threonine kinase 1)
- GSTM4 (glutathione S-transferase mu 4)
- ABHD18 (abhydrolase domain containing 18)
- ZFYVE21 (zinc finger FYVE-type containing 21)
- ABCA12 (ATP binding cassette subfamily A member 12)
- RAB8B (RAB8B, member RAS oncogene family)
- SLC17A5 (solute carrier family 17 member 5)
- ID3 (inhibitor of DNA binding 3)
- MBTD1 (mbt domain containing 1)
- ARHGAP12 (Rho GTPase activating protein 12)
- ZNF91 (zinc finger protein 91)
- TMEM230 (transmembrane protein 230)
- CFD (complement factor D)
- BRIP1 (BRCA1 interacting DNA helicase 1)
- COMMD10 (COMM domain containing 10)
- MPDU1 (mannose-P-dolichol utilization defect 1)
- SUZ12P1 (SUZ12 pseudogene 1)
- CYB5R4 (cytochrome b5 reductase 4)
- GLUD2 (glutamate dehydrogenase 2)
- POLR2J2 (RNA polymerase II subunit J2)
- TDRD1 (tudor domain containing 1)
- APBB3 (amyloid beta precursor protein binding family B member 3)
- RALGPS2 (Ral GEF with PH domain and SH3 binding motif 2)
- GABPA (GA binding protein transcription factor subunit alpha)
- XRCC2 (X-ray repair cross complementing 2)
- GTF2I (general transcription factor IIi)
- SCYL2 (SCY1 like pseudokinase 2)
- ANP32A-IT1 (ANP32A intronic transcript 1)
- IL17RA (interleukin 17 receptor A)
- ERMP1 (endoplasmic reticulum metallopeptidase 1)
- SSR3 (signal sequence receptor subunit 3)
- HOXA4 (homeobox A4)
- INCENP (inner centromere protein)
- ZNF611 (zinc finger protein 611)
- BMAL2 (basic helix-loop-helix ARNT like 2)
- HELLS (helicase, lymphoid specific)
- KIAA0894
- CYB5R1 (cytochrome b5 reductase 1)
- TEP1 (telomerase associated protein 1)
- ZNF286A (zinc finger protein 286A)
- GUSBP3 (GUSB pseudogene 3)
- CCDC121 (coiled-coil domain containing 121)
- XPNPEP3 (X-prolyl aminopeptidase 3)
- ANKFY1 (ankyrin repeat and FYVE domain containing 1)
- TSPAN1 (tetraspanin 1)
- TRMT13 (tRNA methyltransferase 13)
- ID1 (inhibitor of DNA binding 1)
- EIF2S3 (eukaryotic translation initiation factor 2 subunit gamma)
- INSIG2 (insulin induced gene 2)
- ZNF586 (zinc finger protein 586)
- GTF2H3 (general transcription factor IIH subunit 3)
- YAF2 (YY1 associated factor 2)
- METTL25B (methyltransferase like 25B)
- SPRYD7 (SPRY domain containing 7)
- KLHL12 (kelch like family member 12)
- PRRG4 (proline rich and Gla domain 4)
- MPHOSPH8 (M-phase phosphoprotein 8)
- SYTL2 (synaptotagmin like 2)
- KLHL28 (kelch like family member 28)
